Organism: Homo sapiens
Source: Enrichr library RNAseq Automatic GEO Signatures Human
Set type: genes differentially expressed between conditions of a GEO RNA-seq study

Up-regulated or higher (250):
CD24 PIMREG MCM5 DSTN CD58 UBE2T PRIM1 PRPS2 B3GLCT SELL UGT8 IGFL1 CACYBP VSIG10L PPT1 POLD3 TOP2A MMD CDC7 MUC13 ACAT2 ORC1 IGF2 GJB2 PGK1
TMTC4 CCNE2 ERG28 VRK1 FEN1 PRIMPOL ECM1 RHOBTB1 DIPK2A UGCG DEPDC1B ASF1B CCDC77 ANXA6 SYTL4 FABP5 PGRMC1 AADAT TTC29 CSPG5 GINS1 ZWINT MSMO1 MTCH2 INHBB
HAUS6P3 BLM AURKB DLGAP5 IGFBP6 SLC1A1 CDCA2 MGST1 BRI3BP AMIGO3 ABCC6P2 LDHA BACE2 FGFBP1 SYT13 MYL12A TYMS WDHD1 NAGA CCNF MTCP1 CTNNA1P1 PAQR4 RP11-423H2.1 LRP8
BLOC1S5-TXNDC5 C5orf15 GNG2 IFT70A PRSS23 NDFIP1 MCM4 MSH6 MSH2 PROM1 POLE2 KIF20A MCM10 RPSAP46 RAD54L RP11-717K11.2 CENPI DNAJC9 WDR76 RFC5 EXO1 GINS3 TXN CDCA3 PGAM1
ZNF799 B4GALT5 TM4SF1 UBE2N PIGK TGFBR3 CHRNA5 RSU1 KIF15 CHAF1A CDC25C UXS1 POLA2 CDC45 MMP7 TMEM109 DAB2 REEP5 DNA2 PCGF6 CENPK DERA RHEBL1 NASP LEPROT
CENPC CAVIN3 EME1 TMEM14A APOBEC3B NUDT12 RFC4 ARL6IP1 TACSTD2 RRM2 TMEM151A SFR1 VANGL1 YWHAH SLC16A4 PSMA3 GPR19 B4GALT6 PIGT KIFC1 EMP3 GLO1 RNF149 OIP5 NUSAP1
GLA PDE8B FDPS LRP11 ZNF165 E2F8 TICRR TCTN3 FAR2 NEIL3 WEE1 CDCA8 IL23A BMP4 RP11-381E24.1 ZNF670 PAM MRPS28 SYPL1 EML5 ARL6IP5 RMI2 VCL TCF19 ELOVL6
NETO2 TMEM123 GINS2 DTL FAM111B TIMP2 LYZ CCDC69 MCM6 AC105052.1 TTK UHRF1 SH3TC2 TPPP KPNA2 DPY19L1 LRRC8C MCM2 DEGS1 CREG1 CD9 SOD1 KDELR3 NCAPH PCLAF
MCM3 POMP CXADR HSPH1 CCNA2 SLC66A3 ORC3 MTERF3 PLP2 ALG8 SPC25 CLDN2 KIF22 PTPRR RAD18 HMMR RUMY2 HELLS CENPU RTN4 SLC9A2 CDK1 CYP51A1 PERP PIGU
VOPP1 NIF3L1 EXOSC9 CDK2 MYH15 HJURP SLC71A2 SPAG5 ZDHHC6 LIG1 CLDN18 RHBDL2 E2F1 PRSS33 AMACR SPDL1 INCENP TSPAN3 SUV39H1 PCNA TMEM165 SACK1D KDELR2 CCSAP ERCC6L

Down-regulated or lower (250):
IRF7, ZNF696, HTATSF1P2, SLC35G5, TAL1, PTCD1, TPK1, NFASC, GABRB3, RHOJ, CHRNG, RP11-44D5.1, MPP4, GCM1, ZNF853, RHBDL1, ZSWIM9, ATP5MGL, SH3TC1, RP11-87C12.2, CDH4, CTF1, FMC1-LUC7L2, PLA2G4B, FAM43A,
NOX4, TF, GALNT16, MUC2, HMGB1P24, CAPS, TNS2, RPL5P4, RP11-536C10.3, MASP1, CNNM1, RP11-98J23.1, MT-ND6, EEF1DP3, RP11-346I3.2, PLIN5, CYP27C1, SLAMF6, NAT16, KDM6B, MMP25, HLA-DQA1, MUC6, ARFGEF3, FERMT3,
BCL3, RP11-154P18.2, RPAP2, PLA2G4D, RP1-34B20.21, KLF2P1, PLEKHM1, ZNF19, CNOT12, IMPDH2, NBPF1, CALML6, ZNF382, PCDHB15, LURAP1L, PTPN23, CPAMD8, CD3G, FLT3LG, F2RL2, ROBO3, DHRS3, PLEKHD1, CCR10, EPHB4,
PRKN, PDCL3P4, SUPT5H, ZFR2, SLCO1A2, MICAL1, TTLL10, R3HDM2, ZNF467, TMPRSS11B, PCDH11X, PRAF2, NCOR2, FAM110C, GSTM3, ACTG1P20, MINAR2, MAB21L3, HMGN2P46, AP000347.4, DOK7, ADAM3A, CDK11A, ACSF3, TMEM213,
KCNK3, RP11-631M6.2, ARHGEF2, SF1, PNCK, NLRC3, BICRA, CHD3, MTND5P28, SPIB, RSPH10B, EMCN, CAPN5, ZSWIM8, SLC5A2, NYAP1, CDKN1A, MAP3K14, TTYH1, RP11-274B21.4, ENKUR, PANO1, ZBTB48, CD109, PPP1R3G,
DNAJC28, NCAPGP1, EIF4EBP3, LRRC74B, RP11-745O10.4, MAP2K7, SHMT2, PARP6, MYO3B, DGCR6, RAPGEF3, RP1-274L7.4, RP11-989E6.13, FER1L5, RP11-574F21.3, FOXD4L1, ERN2, RP11-497H16.5, CFAP74, SPACA6, LRRC31, GPR156, ARRDC4, MED15P9, LCN12,
ZNF628, FEZ1, FAM228B, ST6GAL2, PHF1, CYP2F2P, MKNK2, DOCK8, GARRE1, HIF3A, OBSCN, EXD3, FBRS, WASH3P, DXO, AGAP7P, ULK1, COXFA4L2, CACNA1A, RERE, FOXP4, GAK, EPN1, RGN, CEACAM8,
URAHP, PEAR1, INSL3, RP11-451G4.2, RP11-551L14.4, CIROZ, GLDN, SELENOM, ABHD16B, PSPN, PRPH, FRG2, IQCN, NUPR1, TXNIP, MBD6, FAM161B, NCKAP5L, UNC13C, POPDC1, RPLP0P2, STK40, OAZ3, BAIAP2L2, NCR1,
DOCK6, CYP2A7, SDK2, CCNB3P1, AC141586.5, CERS1, PTPRCAP, ATP1B2, AMT, DPF1, BICDL2, HID1, BTG1, PCDHGB6, SYTL1, RP11-44F14.1, MSANTD1, APBA3, ALDH1L1, SPACA4, IFFO2, LMNTD1, JAM2, ZNF425, PDPK2P,
SUPT6H, VENTXP4, PER1, PHYKPL, ZSCAN4, ATP6V0D2, FOXO3B, TECPR1, RCN3, PEDS1-UBE2V1, RGL2, KDM4A, CEP170P1, RP1-296G17.3, C11orf42, TRPM8, TMEM150A, AC008132.13, AC007040.11, AC016712.1, ZMIZ1, TRIM73, CCL28, RECQL5, PER2

Set: Bacteroides Fragilis Toxin Bft GSE113218 1
Study: GSE113218
